Set: talampicillin-3515
Species: Homo sapiens
Database: Harmonizome dataset CMAP Signatures of Differentially Expressed Genes for Small Molecules
Set type: small molecule perturbation
Association: gene-small molecule associations by differential expression of gene following small molecule perturbation
Measurement: gene expression by microarray

Increased expression (99):
- UBOX5 (U-box domain containing 5)
- ZNF783 (zinc finger protein 783)
- FBXO40 (F-box protein 40)
- ZIM2 (zinc finger imprinted 2)
- EPM2A (EPM2A glucan phosphatase, laforin)
- PPP3R1 (protein phosphatase 3 regulatory subunit B, alpha)
- HOXA4 (homeobox A4)
- ZZEF1 (zinc finger ZZ-type and EF-hand domain containing 1)
- PAK4 (p21 (RAC1) activated kinase 4)
- TRIM14 (tripartite motif containing 14)
- MAPK7 (mitogen-activated protein kinase 7)
- PIN1P1 (peptidylprolyl cis/trans isomerase, NIMA-interacting 1 pseudogene 1)
- OSBP2 (oxysterol binding protein 2)
- SDS (serine dehydratase)
- MST1 (macrophage stimulating 1)
- PRKAA2 (protein kinase AMP-activated catalytic subunit alpha 2)
- S100A13 (S100 calcium binding protein A13)
- MAK (male germ cell associated kinase)
- DNAJB12 (DnaJ heat shock protein family (Hsp40) member B12)
- ANKRD7 (ankyrin repeat domain 7)
- OR1D2 (olfactory receptor family 1 subfamily D member 2)
- GFI1 (growth factor independent 1 transcriptional repressor)
- IFIT5 (interferon induced protein with tetratricopeptide repeats 5)
- PCOTH (prostate and testis expressed opposite C1QTNF9B and MIPEP)
- CTBP2 (C-terminal binding protein 2)
- MX1 (MX dynamin like GTPase 1)
- CHRNA6 (cholinergic receptor nicotinic alpha 6 subunit)
- KCTD7 (potassium channel tetramerization domain containing 7)
- MUC1 (mucin 1, cell surface associated)
- MCPH1 (microcephalin 1)
- DNAJC4 (DnaJ heat shock protein family (Hsp40) member C4)
- FAM76A (family with sequence similarity 76 member A)
- FBXW4P1 (F-box and WD repeat domain containing 4 pseudogene 1)
- RIPOR1 (RHO family interacting cell polarization regulator 1)
- PMS2P3 (PMS1 homolog 2, mismatch repair system component pseudogene 3)
- GYPB (glycophorin B (MNS blood group))
- ZNF419 (zinc finger protein 419)
- CACNB1 (calcium voltage-gated channel auxiliary subunit beta 1)
- PHF1 (PHD finger protein 1)
- ATP7A (ATPase copper transporting alpha)
- MMRN2 (multimerin 2)
- KIF1C (kinesin family member 1C)
- PIGC (phosphatidylinositol glycan anchor biosynthesis class C)
- PTPN11 (protein tyrosine phosphatase non-receptor type 11)
- HYAL1 (hyaluronidase 1)
- MEAK7 (MTOR associated protein MEAK7)
- PLEK (pleckstrin)
- WSB1 (WD repeat and SOCS box containing 1)
- ERAP1 (endoplasmic reticulum aminopeptidase 1)
- H3C7 (H3 clustered histone 7)
- LILRB3 (leukocyte immunoglobulin like receptor B3)
- ZNF230 (zinc finger protein 230)
- SLC7A1 (solute carrier family 7 member 1)
- PSG4 (pregnancy specific beta-1-glycoprotein 4)
- PHLDB1 (pleckstrin homology like domain family B member 1)
- GLIPR1 (GLI pathogenesis related 1)
- CC2D1A (coiled-coil and C2 domain containing 1A)
- SVEP1 (sushi, von Willebrand factor type A, EGF and pentraxin domain containing 1)
- OSMR (oncostatin M receptor)
- IGHM (immunoglobulin heavy constant mu)
- PAX3 (paired box 3)
- SCN10A (sodium voltage-gated channel alpha subunit 10)
- TEP1 (telomerase associated protein 1)
- APBB2 (amyloid beta precursor protein binding family B member 2)
- QTGAL (queuosine-tRNA galactosyltransferase)
- GTF2A1 (general transcription factor IIA subunit 1)
- HMOX1 (heme oxygenase 1)
- MAN1A2 (mannosidase alpha class 1A member 2)
- RNGTT (RNA guanylyltransferase and 5'-phosphatase)
- PTCRA (pre T cell antigen receptor alpha)
- ENTPD4 (ectonucleoside triphosphate diphosphohydrolase 4)
- ZMAT4 (zinc finger matrin-type 4)
- IGHG1 (immunoglobulin heavy constant gamma 1 (G1m marker))
- ZBTB7A (zinc finger and BTB domain containing 7A)
- PIP5K1A (phosphatidylinositol-4-phosphate 5-kinase type 1 alpha)
- PGR (progesterone receptor)
- CRIP1 (cysteine rich protein 1)
- GPR137 (G protein-coupled receptor 137)
- ZNF384 (zinc finger protein 384)
- ZNF506 (zinc finger protein 506)
- TYRP1 (tyrosinase related protein 1)
- ATM (ATM serine/threonine kinase)
- SLC47A1 (solute carrier family 47 member 1)
- KIAA0930 (KIAA0930)
- FAM131A (family with sequence similarity 131 member A)
- ELOVL5 (ELOVL fatty acid elongase 5)
- DYSF (dysferlin)
- RUNX1 (RUNX family transcription factor 1)
- NRL (neural retina leucine zipper)
- DTX2P1-UPK3BP1-PMS2P11 (DTX2P1-UPK3BP1-PMS2P11 readthrough, transcribed pseudogene)
- KHDRBS1 (KH RNA binding domain containing, signal transduction associated 1)
- OR7A10 (olfactory receptor family 7 subfamily A member 10)
- ATF6B (activating transcription factor 6 beta)
- ADAM22 (ADAM metallopeptidase domain 22)
- CUL7 (cullin 7)
- USP36 (ubiquitin specific peptidase 36)
- FAABTP (fatty acid amide binding transmembrane protein)
- IVL (involucrin)
- CALCR (calcitonin receptor)

Decreased expression (99):
ABI3BP, ABL2, ACAD10, ADGRE5, ADGRG2, AFF4, ANKRD13C-DT, ARHGEF16, BCL11B, BFSP1, C10orf95, C5, CAPG, CCDC68, CEMIP, CEP170B, CLBA1, CNGB3, COX6A2, CRELD1, CRY2, CTSF, CXCR2, DDX54, DYRK3,
EFNA3, ERCC4, ERN2, ETAA1, FAAP24, FANCE, FLNC, FOXN2, FOXRED2, GCHFR, GEMIN8, HNRNPA3P1, INO80D, IRF1, ITGA3, KCNMB3, KIF13A, KIF13B, KLHL25, KRT24, LAMB2, LIME1, LRP5L, MACO1, MAGEA3,
MAGEA6, MAP1S, MATK, MBTD1, MFAP2, MINDY1, MITF, MYO1F, N4BP3, NEIL3, NPM3, OTUB2, P3H1, PLD2, PLXNA3, POM121, POR, PRKRIP1, PRR7, QPCTL, RASL11B, RIGI, RNF126P1, RNF170, ROM1,
RPAP1, RUSC2, SCRN3, SERPINE2, SLC41A3, SLC8B1, SPRYD7, STAG3, STARD3, STK16, STRN4, TCP10L3, TICAM1, TNFSF9, TRAPPC14, TSGA10, WDR4, XRCC3, ZC3H3, ZNF282, ZNF428, ZNF532, ZNF669, ZNF816
